Set: dipyridamole-2017
Species: Homo sapiens
Database: Harmonizome dataset CMAP Signatures of Differentially Expressed Genes for Small Molecules
Set type: small molecule perturbation
Association: gene-small molecule associations by differential expression of gene following small molecule perturbation
Measurement: gene expression by microarray

Increased expression (99):
NUDT2, NEBL, SAT1, RAB11B, SPN, RARA, RIN3, KYNU, TREM1, G0S2, CALM1, SBNO2, TULP3, ARAP1, RGS2, SH2D2A, NFKBIL1, MYL4, ZMYM5, FER1L4, NHEJ1, FOS, MT1H, PIDD1, TBC1D22A,
WDR48, TTLL4, GRK2, ACAP1, TRAF6, SLC7A8, NINJ1, CFLAR, THBS1, ABCA1, PPP1R16B, POLD4, USF2, CD55, SDC2, RXRA, LTB4R, VAC14, MBP, PLXNC1, ETV7, PLPP1, APOBEC1, FLNB, AP1G2,
CSGALNACT1, MOB3B, ITGB7, MT1X, MVK, PRDX2, TTC3, TCF3, SLC15A2, ISG15, TRAC, CYLD, PBX2, LILRB2, MT1F, KBTBD4, SPPL2B, MT1HL1, SH3BP2, BCL3, FTH1, CD58, PLAUR, PLSCR1, TNFAIP6,
SRPK3, CREM, EPHX1, RNF170, C1QTNF1, SGTA, P2RX1, LIG3, CCPG1, CYTH1, TESK1, ZNF224, CD38, MAST3, DOCK4, ACAN, QTRT1, KLHL9, SULT1B1, ARPC4, GBP2, RAD54L2, LENEP, DDAH2

Decreased expression (98):
ACADM ACAP2 ACTL6A ADAP2 AHR AP5S1 APPL1 ARHGAP10 ATF1 AZI2 BAHD1 BAP1 BCORL1 C6orf47 CASP3 CCDC47 CCNA1 CD302 CDK8 CHORDC1 CISH DNAJC3 DRAM1 EDEM2 FCHSD2
FHIP2B FN3KRP FYCO1 GATAD2A GATC GMEB1 GTF2IRD1 GUSBP3 HIRA HLA-DRB1 HP IMPACT IMPDH1 INO80D INTS13 KAT2A KCNN2 KCTD5 KIAA0753 LAMP5 LMNB1 LRP3 MAGOHB MED4 MFSD12
MICB MPP1 MRPL52 MUC3A MUL1 NCBP3 NIP7 OPHN1 OVGP1 PCSK7 PEMT PHACTR4 PIM2 PNRC1 POU2F1 PPIP5K2 PRELID3B PRRG4 PSTPIP1 PTGER2 RAB5B RCBTB1 RIOX1 RRP1 RWDD3
SACM1L SCYL2 SDHAF3 SELP SIRT1 SIRT6 SLC25A24 SLC61A1 SLC8B1 SPON2 SPP1 SREBF1 TBCCD1 TM7SF3 TMEM267 TNKS2 TRHDE UBE2NL UBXN2B UNKL USP25 WDR82 ZNF140
